# CPC006 HCC515 24H-cot-10b-44.4

Organism: Homo sapiens
Source: Enrichr library LINCS L1000 Chem Pert
Set type: genes differentially expressed after treatment with a drug or compound
Resource: https://clue.io/

Up-regulated or higher (172):
HIGD1B, CAV2, BUB1, CACYBP, LMO4, CT62, HNRNPA3, STK10, CACNA1D, PTGES, ETS2, RPL5, HSD17B11, RMC1, SORBS3, CLDND1, GUF1, MPC2, CYP2A7, PKP3, DMPK, RAD50, EIF3B, CACNG5, ARHGEF3,
CCNA2, BIRC2, CDHR1, GLUL, BCKDK, ATXN10, MAIP1, CORT, DCAF10, ICA1, VWA7, CCNG2, CALM1, ZNF79, TANK, HEXB, ELP4, TAF4, RTCB, CEP76, FRS2, CDH15, HPRT1, PTK2B, CLPX,
EP400, NRF1, UNC93B1, ASRGL1, CETN1, FAM53C, CBFA2T2, PDE3B, CASP10, GTF2H3, EEF1D, HTR5A, CFAP68, MPIG6B, BMP3, CYP2R1, RFX5, GPR12, DPM2, PPARG, WSB1, CAPRIN1, DHPS, PLCE1, DCAF11,
CDK4, GNG13, CCDC86, ZNHIT2, ZNF783, ACTG1, GCFC2, HEY1, FBXL12, ITGA4, CHRNA9, CDC20, CNPPD1, CORO2B, EEF1E1, DLEU2, ATN1, FSCN1, JPT2, RAP1GAP, NOTCH1, TKFC, POLE2, CCL25, JUN,
EPOR, GATD3, CPD, ITPR1, CHEK1, SYK, CDKN1B, AKR1C2, HLF, ARIH2, CA12, SDHAF3, AASS, KRT4, EZH1, HSPG2, GADD45B, CD300A, FAM182B, ESR2, ANKRD26, DYRK1A, ADCYAP1, PAX4, HIGD2A,
APOE, OAT, COLGALT2, ACP1, LOX, CAV3, ELAVL1, TAX1BP1, CACNG4, BATF, EI24, BEX4, ACTR1A, STIMATE, PRKAG2, CBLL1, HOMER2, ATP11B, EDEM3, PMM2, COL1A1, CLCN7, CCR9, DNMT3L, ANGPT2,
TRIM13, CDC42EP1, ZNF839, EDA, ABI2, C5, DENND2D, ACP2, CACNA2D2, ANKRA2, DSTNP2, NOSIP, ABCA4, ABI3BP, HFE, CALD1, CA14, PWP1, NAXD, CNOT1, FHIP2B, ANP32A

Down-regulated or lower (223):
CD86, PPWD1, NRIP3, BDH1, BTN3A1, DDR1, FAM13A, PSMG1, ANKLE2, PTPN21, EED, ADAM12, NFIB, LAMA3, C7, IFRD1, EHMT1, IL27RA, CNIH1, COCH, LHX1, FLJ11292, CHD9, CYP2C9, CLN3,
COL10A1, SLC37A4, ANKHD1, CTTN, GMIP, CD47, CMAS, RASA1, UBE2L6, NGRN, GABRR2, ZC2HC1C, TRAPPC6A, ADAM5, GPR161, CCNF, CAD, YKT6, GFI1B, ETF1, LINC01565, COPZ1, CETP, STAT5B, GPRASP3,
ATP5MJ, ARMC8, CHRNA4, XBP1, GABRG2, ASTN1, CACNG1, FXYD3, CAPNS1, CRB1, COPE, CALM1, LSR, CNOT4, CDC16, ARHGEF40, ATP5PD, ARL1, ABCC6, TRAPPC13, POP4, CEP85, ESRRA, ASB1, ADAM17,
COL4A6, ACTR5, AMD1, ACADL, CDKL5, H2AC8, ACTB, AMH, RRN3, CDH18, ELF4, CHD7, ADAM3A, CYP1A1, CTAG2, GMPR2, ENOPH1, HMGCS1, BCL6, FRAT1, FUBP1, EIF4G1, NUDT21, B3GNT3, ANKRD2,
ACSBG1, ANAPC5, NR3C1, CCT8L2, PSORS1C2, IFT74, CACNA1I, DPY19L2P2, TFDP1, AURKA, GPATCH3, JMJD6, HROB, PAF1, REEP4, CPNE6, DEGS1, DUSP3, GK, FOXG1, CDC42, CES3, PAICS, GRB14, UBE3B,
ADCY2, ATP2B3, CCL5, ACOT7, ANK2, EMX1, BTF3, FGFR2, H2AC4, WASF3, GUCY1A2, PCM1, APPBP2, APAF1, MAP2K7, CSGALNACT2, POU3F2, CORO1A, MACF1, SATB1, AKR1C1, RPN1, ALAD, COL5A1, AKTIP,
ATP8B4, KCNK15, IKBKB, CEP135, H2AC6, KCNS3, GLRX, BBLN, PKLR, CASP10, GABPB1, TIMM17B, ATG4B, ANKRD13C-DT, TCERG1, PPIA, FRAT2, PIGB, IKBKE, CDC14B, CLSTN1, HLA-DMA, B3GALT1, HAUS7, APBB2,
CABIN1, BMAL1, C2CD2, SNHG20, ERG, KIFBP, OXCT1, ARHGDIB, CD164, GAS7, LRRC41, CNOT7, ARTN, NOLC1, CYTH1, GRK3, BAD, COA1, EGFR, IL1R1, PUF60, HPGDS, ADGRE3, ANXA5, TRAM2,
CD84, CAPRIN1, COMMD8, HIF1AN, FOLH1, GPX7, ARHGAP25, AKAP13, NRTN, DCAKD, CDC14A, EXTL1, ABCC8, BNC2, BCLAF1, GTPBP4, DAXX, DDAH1, DTNA, ADCY1, H2AZ2, DPF2, KIR3DX1
